Organism: Homo sapiens
Source: Enrichr library LINCS L1000 Chem Pert
Set type: genes differentially expressed after treatment with a drug or compound
Resource: https://clue.io/

Up-regulated or higher (100):
ADARB1, ADCK2, ADH5, AHCYL2, ALDH1A3, ANXA4, AP2S1, ARHGAP28, ARL4C, ARRB2, ASMT, ATP2B1, BATF, BAZ2A, BCR, BMP3, BRAP, BRIX1, CA12, CACNG5, CACYBP, CALD1, CASP10, CBFA2T2, CCND3,
CCR1, CD44, CENPI, CEP76, CLDN7, CLU, COPE, CRB1, DCN, DDIT4, DDX28, DDX43, DLGAP4, DSG2, EDEM3, EI24, ELAC2, EP400, EPS8L1, ETAA1, FGA, FN1, GFAP, GULP1, HAUS5,
HNRNPA3, HSPG2, HUS1, IFNA14, IFT81, IGFBP1, IGFBP2, IL22RA1, INPP5B, ITCH, ITGA2B, ITGB4, KAZN, KCND3, KCNMA1, LAMB4, LILRB3, LMF2, LOX, MEST, MIS18A, MYO1F, NABP1, NAXD, NFX1,
NOTCH1, NPR2, NR2E3, NRF1, NRP1, ODR4, OGT, P4HA2, PARP8, PDIA6, PGRMC1, PNLIPRP2, PTPRC, PVR, RTN3, SLC35A1, STUM, SYNRG, TCF12, TGFB1, TRIM13, UTP14A, ZKSCAN4, ZNF329, ZNF821

Down-regulated or lower (106):
CREBL2, CACNA1I, SNTB2, TWF2, ARL6IP4, IL1B, ATP8B4, H2BC8, CACNA2D1, COG7, CLINT1, CTTN, HTR3A, ADAP1, BMP8B, GRIN1, CTSE, CACNA1S, GAP43, HERC5, CARD10, KRT10, HEBP1, FXYD3, CCNK,
CDC42, CEP57, DEPDC5, PFKL, CYP4A11, RFX5, C12orf43, HAND2, HSPH1, ALOX12, ATP6V1D, CRYZ, LRPAP1, STAT5B, AICDA, VAPB, ARF1, KIF3B, KBTBD2, BBS4, CAPN1, IFNA21, USP1, FEV, CMKLR1,
GBE1, PTPRA, CHIC2, TFDP1, NRAS, HNRNPH2, DMAC2L, GNAL, CLDN11, KLF9, HGF, ADRA1A, AIPL1, FBP2, DCAF8, HPRT1, FST, COPB2, PCM1, ICAM3, FAM149A, TSPAN3, TRIB3, RERGL, FANCA,
ATG12, H3C12, CCDC106, CAMSAP2, ZNF586, GPX7, GAS7, IL16, EGFR, PGRMC1, HS3ST1, MELK, FERMT2, CAPZB, LPGAT1, ADAM11, CLBA1, TCF3, PSMD10, AURKA, CCN2, APOBEC1, DYRK1B, EVA1B, DLG4,
SESN1, ADD3, SEC61A2, ACAT1, AUH, BAIAP3

Gene set: CPC018 HT29 6H-dorsomorphin dihydrochloride-10.0
